# CPC013 PC3 6H-BRD-K18163752-10.0

Organism: Homo sapiens
Source: Enrichr library LINCS L1000 Chem Pert
Set type: genes differentially expressed after treatment with a drug or compound
Resource: https://clue.io/

Up-regulated or higher (66):
SMNDC1, CPD, ALDOB, PTK2B, CLN3, PLCE1, ADCY2, POLD4, GABRB3, ASS1, IGHM, C5, HEMK1, GRID2, DYNC2LI1, DOCK9, CEP76, HNF4G, ANP32A, NPEPL1, ATP11A, ERLIN1, APOE, PHKB, COL8A2,
SYNGR3, MNAT1, CCL25, UBE2C, UBQLN2, EPOR, KIAA0753, UNC93B1, HSD17B11, CASP10, CASKIN2, EP300, AMT, EMC7, ASRGL1, SNCA, CA14, S100A13, C11ORF48, NOTCH1, EDA, MAIP1, CBLL1, DCTD, FADS1,
TRAPPC3, C2CD5, TMEM258, SMC1A, CDH3, CRY2, ADH5, PAX4, MSX1, ESR1, FBXL12, CDHR1, JUN, AP2S1, ATP1A1, AMZ2

Down-regulated or lower (19):
- ANO10 (anoctamin 10)
- ARPP19 (cAMP regulated phosphoprotein 19)
- BHLHE40 (basic helix-loop-helix family member e40)
- CDC16 (cell division cycle 16)
- DDX3X (DEAD-box helicase 3 X-linked)
- DSN1 (DSN1 component of MIS12 kinetochore complex)
- FERMT2 (FERM domain containing kindlin 2)
- GABBR1 (gamma-aminobutyric acid type B receptor subunit 1)
- HBB (hemoglobin subunit beta)
- HLA-DMA (major histocompatibility complex, class II, DM alpha)
- ITIH4 (inter-alpha-trypsin inhibitor heavy chain 4)
- KLHL27 (kelch like family member 27)
- MAPKAPK2 (MAPK activated protein kinase 2)
- MPP3 (MAGUK p55 scaffold protein 3)
- NPR2 (natriuretic peptide receptor 2)
- NTRK2 (neurotrophic receptor tyrosine kinase 2)
- NUS1P3 (NUS1 pseudogene 3)
- RECK (reversion inducing cysteine rich protein with kazal motifs)
- YRDC (yrdC N6-threonylcarbamoyltransferase domain containing)
